Gene list: CPC007 HA1E 24H-939792-14-0-10.0
Species: Homo sapiens
Database: Enrichr library LINCS L1000 Chem Pert
Set type: genes differentially expressed after treatment with a drug or compound
Resource: https://clue.io/

Up-regulated or higher (48):
CYTH1 HEXB ARMC6 ABHD5 HUS1 KCNJ5 CEP76 ABI2 CNPPD1 PSMD10 DLX5 DDX27 IPPK NRTN CRY2 RPL18 ALOX5AP TANC2 HNRNPL PLA2G2E KLHL27 G3BP2 ZNF329 ARID4B IDS
CEP104 INTS9 NR4A3 GPATCH8 LDLRAP1 CASP6 TCTA ATP1A1 IPO7 PCLAF KCNMA1 MFNG IGF1R IGFBP6 PRPF18 NRSN2 NOP14-AS1 ABR RAD50 LHPP TAF1A PDK3 CMPK1

Down-regulated or lower (56):
ACVR1B, ALDH7A1, ALDOB, APMAP, ARHGAP28, ARHGEF2, ARSD, ATP2B1, ATRX, BGN, BTD, C11orf71, CA12, CACNB1, CALHM2, CCDC25, CCDC81, CCL5, CDC14B, CEP135, CHST3, CLPP, CRIM1, CRISP1, CTBS,
DKK3, DLGAP4, EGFR, EHMT1, ELOC, ENPP1, F11R, FERMT2, FXYD5, GAPDH, GNAS, GORASP2, HLA-DRA, ICAM1, KLF3-AS1, MCUR1, ME2, NOP14-AS1, NPM1, NRG1, NUDT21, OGT, PIGF, PRCP, PRL,
RGS2, SPDL1, TMEM230, TSKU, VAMP3, ZKSCAN5
